Rosiglitazone_NCI-H1792
Homo sapiens, Harmonizome dataset Tahoe Therapeutics Tahoe 100M Perturbation Atlas

Rosiglitazone perturbation in NCI-H1792 cell line (Tahoe Therapeutics)

Set type: drug perturbation
Association: gene-drug perturbation associations by differential expression of gene following drug perturbation
Measurement: gene expression by RNA-seq

Increased expression (100):
CXCL8, NAMPT, HSPA5, HSP90AB1, PLIN2, NPM1, ABCA1, TFPI2, ATP13A3, ANXA1, BZW1, SIK3, AKAP12, CXCL5, KDM3A, AKAP13, HNRNPA1, SPAG9, PTGS2, GOLGA4, SRGAP1, ZEB2, PSMD14, ZFAND3, PID1,
EREG, IL1B, FAM13A, RPS6KA3, STC1, WAC, ITGA2, PALM2AKAP2, HIF1A, LRRFIP2, PJA2, HSP90B1, ITGB1, NCKAP1, COG5, OXSR1, GAREM1, HNRNPU, FAM20C, APP, ARHGAP5, CCNY, EPS8, MKLN1, MATR3,
ABTB2, MAPK8, RNF145, SERPINE2, ITGAV, EIF3A, ACTR3, CHD1, HSPD1, PRRC2C, HIVEP2, HSP90AA1, YWHAG, RAB18, YWHAE, DNAJC1, PPP2R2A, CANX, COPA, RAB8B, TOP2B, FMNL3, SIPA1L1, RLF, NAP1L1,
PPP1R15B, ZFP91, MARK3, IPO7, HSPA8, KIF5B, ADAM17, RPLP0, DHX15, OSBPL9, CD44, AMPD3, EIF3E, HNRNPDL, SMG7, CTNNBL1, KPNA1, UBR4, CENPF, TAF1D, PTPN12, RPL14, B4GALT5, PEAK1, KDM1A

Decreased expression (100):
- GAPDH (glyceraldehyde-3-phosphate dehydrogenase)
- FN1 (fibronectin 1)
- TMSB10 (thymosin beta 10)
- NDRG1 (N-myc downstream regulated 1)
- MT2A (metallothionein 2A)
- PDE4D (phosphodiesterase 4D)
- GPC6 (glypican 6)
- VIM (vimentin)
- FTL (ferritin light chain)
- SDK1 (sidekick cell adhesion molecule 1)
- LOX (lysyl oxidase)
- HMGA2 (high mobility group AT-hook 2)
- ITPR1 (inositol 1,4,5-trisphosphate receptor type 1)
- P4HB (prolyl 4-hydroxylase subunit beta)
- EGR1 (early growth response 1)
- HMGA1 (high mobility group AT-hook 1)
- IMMP2L (inner mitochondrial membrane peptidase subunit 2)
- RAD51B (RAD51 paralog B)
- PSD3 (pleckstrin and Sec7 domain containing 3)
- EFNA5 (ephrin A5)
- SOS1 (SOS Ras/Rac guanine nucleotide exchange factor 1)
- TRIO (trio Rho guanine nucleotide exchange factor)
- DLG1 (discs large MAGUK scaffold protein 1)
- SYT1 (synaptotagmin 1)
- TANC2 (tetratricopeptide repeat, ankyrin repeat and coiled-coil containing 2)
- CA12 (carbonic anhydrase 12)
- PHLDA1 (pleckstrin homology like domain family A member 1)
- MARCKS (myristoylated alanine rich protein kinase C substrate)
- KCNMA1 (potassium calcium-activated channel subfamily M alpha 1)
- SERPINE1 (serpin family E member 1)
- LRMDA (leucine rich melanocyte differentiation associated)
- MAP1B (microtubule associated protein 1B)
- TXNIP (thioredoxin interacting protein)
- USP34 (ubiquitin specific peptidase 34)
- SLC6A6 (solute carrier family 6 member 6)
- MRPS6 (mitochondrial ribosomal protein S6)
- DPYD (dihydropyrimidine dehydrogenase)
- PRKCA (protein kinase C alpha)
- ZBTB20 (zinc finger and BTB domain containing 20)
- RPL35A (ribosomal protein L35a)
- IFI6 (interferon alpha inducible protein 6)
- S100A6 (S100 calcium binding protein A6)
- EGFR (epidermal growth factor receptor)
- MAML2 (mastermind like transcriptional coactivator 2)
- PFKFB4 (6-phosphofructo-2-kinase/fructose-2,6-biphosphatase 4)
- ZFP36L1 (ZFP36 like 1 zinc finger CCCH-type)
- BABAM2 (BRISC and BRCA1 A complex member 2)
- PTPRR (protein tyrosine phosphatase receptor type R)
- PRELID2 (PRELI domain containing 2)
- LRRFIP1 (LRR binding FLII interacting protein 1)
- GLCCI1 (glucocorticoid induced 1)
- IFITM3 (interferon induced transmembrane protein 3)
- IFI16 (interferon gamma inducible protein 16)
- PAPPA (pappalysin 1)
- MYADM (myeloid associated differentiation marker)
- ABL2 (ABL proto-oncogene 2, non-receptor tyrosine kinase)
- DST (dystonin)
- CUX1 (cut like homeobox 1)
- IGFBP3 (insulin like growth factor binding protein 3)
- RPS19 (ribosomal protein S19)
- COXFA4L3 (cytochrome c oxidase associated subunit FA4L3)
- CHD1L (chromodomain helicase DNA binding protein 1 like)
- RPS29 (ribosomal protein S29)
- HDAC9 (histone deacetylase 9)
- SEC61G (SEC61 translocon subunit gamma)
- MLLT3 (MLLT3 super elongation complex subunit)
- TGFB1 (transforming growth factor beta 1)
- AKAP9 (A-kinase anchoring protein 9)
- GPRC5A (G protein-coupled receptor class C group 5 member A)
- IER3 (immediate early response 3)
- ERO1A (endoplasmic reticulum oxidoreductase 1 alpha)
- ATXN1 (ataxin 1)
- RNF24 (ring finger protein 24)
- SOD2 (superoxide dismutase 2)
- LGALS1 (galectin 1)
- ATRX (ATRX chromatin remodeler)
- LIMCH1 (LIM and calponin homology domains 1)
- NCOA7 (nuclear receptor coactivator 7)
- WLS (Wnt ligand secretion mediator)
- TAS2R14 (taste 2 receptor member 14)
- SYNJ2 (synaptojanin 2)
- AOPEP (aminopeptidase O (putative))
- CMIP (c-Maf inducing protein)
- ECE1 (endothelin converting enzyme 1)
- EDIL3 (EGF like and discoidin domains 3)
- PARP8 (poly(ADP-ribose) polymerase family member 8)
- ZSWIM6 (zinc finger SWIM-type containing 6)
- SERPINB1 (serpin family B member 1)
- LGALS3 (galectin 3)
- LOXL2 (lysyl oxidase like 2)
- COL7A1 (collagen type VII alpha 1 chain)
- GREB1L (GREB1 like retinoic acid receptor coactivator)
- EIF2AK2 (eukaryotic translation initiation factor 2 alpha kinase 2)
- HDAC4 (histone deacetylase 4)
- YBX3 (Y-box binding protein 3)
- PFKP (phosphofructokinase, platelet)
- RNF213 (ring finger protein 213)
- MX2 (MX dynamin like GTPase 2)
- FNBP1 (formin binding protein 1)
- RPL36 (ribosomal protein L36)
